3d FUR
Rattus norvegicus, Enrichr library TG GATES 2020

Set type: genes differentially expressed in rat or human cells and tissues after a compound
Resource: https://toxico.nibiohn.go.jp/english/

Genes (383):
Abcg8 Cxadr Gkap1 Phtf1 Ptgr1 Spon2 Kif20b Nr1i3 Kctd6 Lyst Hyi Ugt2b34 Ccnb2 Alg2 Wfdc1 Prss23 Lcmt1 Ndufaf4 Asf1b H6pd Nid2 Sparc Gnl3 Abi3bp Slc1a2
Foxo3 Cadps2 Ugt2b34l1 Nolc1 RPS4L Ghrl Mrpl47 Cebpb Clec11a Pou6f1 Rangrf Plk2 Bnip3 Tsc22d1 Lrat Bgn Fads2 Col1a2 Rprm Proser2 Ier3 Mcm6 Sox4 Nxt2 Fbxo30
Cxcl12 Slc22a8 Akap1 Tubb6 Acacb Mest Smtn Aurka Aspm Bdh1 Zfp704 Mmp2 Pprc1 Eci1 Gpd1l Irs3 Cimap1b Chordc1 Kif11 Pklr Acmsd LOC684841 Slc27a5 Loxl2 H1f0
Ociad2 Ifi27l2a Bex3 Csrp2 Slc4a4 Hspa4l Dpy19l3 Gar1 Fabp7 Steap3 Psma7 Lyz2 Spa17 Sack1d Map4k4 Cidea Csrp1 Zdhhc2 Kif18b Serpinh1 Ccnd1 Racgap1 Igfbp3 Fbln5 Slc17a4
Dab1 Eef1e1 Ciapin1 Rrs1 Esco2 Ect2 Stat3 Kif23 Melk IGF1SL2 Scd Kif20a Lurap1l Ssx2ip Eif4ebp3 Col6a1 Il18bp Fabp5 Ripply1 Sgk1 Pnpla3 Prc1 Hsd11b2 Prkaa1 Serpina6
Cdk14 Pla1a Col5a2 Igf2bp3 E2f2 Mnd1 Ugt2b1 Igsf10 Slc16a10 Hsdl2 Pcsk6 Klrg1 Arrdc3 Hspb1 Trim59 Adamts9 Dscc1 S100a8 Igfals Nectin2 Reep5 Dctpp1 Tmem144 Ltn1 Nrep
Zfp367 Gatm Tmem106b Myl9 Hacl1 Mbp Slc34a2 Hfe RT1-CE1 S100a9 Col1a1 Slc46a1 Nt5e Acsm2 Hemgn LOC102554026 Grem2 Pno1 Hsph1 Tp53i11 Gsta3 Tnfsf13 Foxm1 Col6a3 Prcp
Cdca2 Rdh5 Psmb9 Rnd3 Hamp Synpo Tkt Col14a1 Ddx21 Trib3 Pola2 Ccna2 Ppan Slc38a2 Serpine2 Pclaf Pigp Kti12 Hltf Cdc73 Tnfrsf9 Ifgga2l1 Alox15 Apoa4 Papss1
Cdca3 Adra2b Adora2b Ccdc77 Col6a2 Elapor1 Cyp4a8 Aldh1l2 Tusc3 Tecpr1 Igfbp2 Igg-2a Cyp2t1 Copz2 Dut Mpzl2 Paqr9 Mbnl3 Saxo6 Bmf Eri2 Abcb9 Emc6 Arhgap11a Nop58
Knstrn Mgll Col3a1 Cyp17a1 Nampt Pxdn Tatdn3 Lgals1 Slc13a4 Kif22 Abcg2 Cacna1f Ptn Gpt Anapc2 Jam2 Bub1 Ech1 Spink1 Cenpk Islr Rps6ka5 Tcf19 Bhlhe40 Sh3gl3
Nusap1 Ca14 Smc2 Nuf2 Imp3 Nqo1 Plk1 Cyp4a1 Nip7 Xiap Cdca8 Adora1 Smim1 Tom1l2 Hsd17b7 Mknk2 Vim Glt8d1 Gnmt Riox1 Wee1 Tmem263 Chek1 Spc25 Top2a
GM4961 Tent5a Ptprf Abcb1a Hmgn3 Cdkn3 Pdgfra Trmt61a Eef1akmt2 Lbp Zpr1 Fmo5 Gpc3 Slc2a5 Siae Prkra Depdc1 LOC102546784 Hes1 LOC100910558 Lox Mki67 Cdkn2c St8sia1 Rrp12
Tk1 Stac3 Irs2 Fabp4 Otub2 LOC100912449 Inhbb Ca3 Tcf21 Tceal9 Asl Shisa3 Atrnl1 Il1b Acsl5 Fabp2 Lrg1 Col4a5 Aig1 Cyp2j4 Ddc Ncoa3 Tacc3 Ccnb1 Tfrc
Avpr1a Aldh1b1 Cadm1 Dtx4 Myo1d Anxa1 Ier5 Gins4 Acot4 Polr1e Slc22a5 Hmmr Tsr1 Igfbp1 R3hdm2 Fads1 Ube2c Phlda3 Ddhd1 Wdr3 Anxa2 Utp18 Pals1 Ccdc86 Atf4
Aldh1a3 Lipc Spc24 Ltc4s Rbl1 Tagln Emp1 St6galnac4 Pbk Cdc20 Pla2g12a Cmtm6 Kifc1 Miox Shcbp1 LOC501038 Elovl5 Zfp426 Gpr37 Srd5a1 Ube2e1 Pdk4 Cdk1 Timm8a1 Pttg1
Inhbe Marcks Olfml3 Slco1b2 Inhbc Qrsl1 Bmp5 Hmcn1
